# FZD3

Organism: Homo sapiens
Source: Harmonizome dataset CM4AI KOLF21J CRISPRi Gene Perturbation Atlas
Set type: gene perturbation
Association: gene-gene perturbation associations by differential expression of gene A following perturbation of gene B
Measurement: gene expression by RNA-seq

frizzled class receptor 3. This gene is a member of the frizzled gene family. Members of this family encode seven-transmembrane domain proteins that are receptors for the wingless type MMTV integration site family of signaling proteins. Most frizzled receptors are coupled to the beta-catenin canonical signaling pathway. The function of this protein is unknown, although it may play a role in mammalian hair follicle development. Alternative splicing results in multiple transcript variants. This gene is a susceptibility locus for schizophrenia. [provided by RefSeq, Dec 2010] (NCBI Entrez Gene Database, 7976)

Increased expression (243):
GNA15, OR2A1, LRRC38, SHE, IHO1, BCO1, RNF17, KY, C9orf152, CYS1, CABP4, SIGLEC7, SMIM43, PRAM1, TBC1D28, EDN3, ATOH1, IRF8, KCNT1, TACSTD2, TLDC2, NOBOX, CXCR4, EVI2A, BBS5,
QNG1, OR1D2, PBOV1, SMPX, SLC25A41, OTOL1, TPRX1, GCSAM, LY6H, METTL21C, CSTL1, HBA1, FLI1, SRGN, STMN4, B3GNT6, MYO16, GIPC3, CTPS2, TBATA, GALR2, SLC22A6, UVRAG, C8orf74, SPAG6,
H3-5, EPHB3, ASB11, JCHAIN, NRAP, UGT2B7, AZGP1, NRN1, GUCA1C, TBX20, LIPJ, GLIPR1L2, ACOT1, PCDHA3, PCDHB11, TEX101, CCR6, CCR7, CCR3, OLAH, OR51B5, NHLRC1, SLC45A2, TBX3, OR10AG1,
HLF, SPRY4, TBX18, GLUD2, CD48, UGT1A7, MUC1, TBX10, TMEM176B, CELF6, CELF3, GATA3, GATA5, ENAM, CSRP3, SELPLG, TINAG, PNPLA1, C1QL2, CHST5, WFDC9, RHEX, ADAM2, SH2D4B, MDFIC2,
RANBP3L, AGXT2, EVPLL, GOLGA6B, CALHM4, IL13RA2, FNDC8, TRARG1, AKR1B15, CFAP97D1, PRSS38, NFILZ, CYP2A6, PNLIPRP1, VWA7, TEX50, NT5C1A, CIMIP7, ALDH3A1, LDLRAD2, LOC124905976, MEIS1, CLEC18B, CRHBP, GFRAL,
ISL2, FBXO40, NHERF4, CTXN2, ALOXE3, CRYBA1, SCNN1B, C7orf33, KRT17, PITX2, SCEL, CBLIF, VEGFD, NAT16, SLC8A3, CGA, CIB4, LYZL4, TGM5, IFITM10, KCNK18, ZNF648, ZNF394, OR6B1, MT1A,
KRT12, HSPB9, RTL9, DHRS9, HJV, SLITRK6, OR13A1, RIOK1, SPMIP8, PAQR6, CD70, IFNAR1, RRAGC, PITPNC1, SYT1, CBX2, MAL2, PTPN4, CPSF6, FGF14, RHOD, SLC37A1, TBCD, EPHA1, OPRD1,
NIBAN3, SLC24A4, TYW1B, SPEF1, P2RY13, PSENEN, PURA, CCT5, TSC22D2, GPRASP3, LOC112694756, RNF213, HPSE, SNRPB2, TTLL10, TRAPPC2, TMEM151A, NLGN1, CPOX, TMEM147, IVD, DNM1, TRIM58, MAMDC2, IQCJ,
REST, PTMA, CR1, ADAM9, TXNRD1, TNFRSF10C, KLHDC7A, TSC22D1, PKHD1, CFAP251, U2AF1, IFT25, SFXN5, CARD11, MGAT4B, XPC, THOC5, KATNBL1, JAGN1, TRUB2, RASA2, PLPP1, ZNF182, CTSO, LCN2,
BBS4, PLOD1, BLTP1, KCNIP1, CCDC61, CXCL16, B3GNT9, ASCL5, MRM2, TNFRSF6B, PSMA4, TOX2, NTHL1, CPAMD8, LHFPL6, TMEM132B, ITGA1, IFITM3

Decreased expression (116):
RUMY3, FAM209B, KLHL32, MTHFD2L, TMEM200C, C19orf84, FAM153A, PLK5, MAPK15, SLC51B, KLHL35, POPDC2, DKK2, ICAM5, LURAP1L, PCDHGA11, GPR162, C2orf80, C1orf146, LIX1L, NPSR1, CDKN2A, DYDC1, HAO2, PCDHGA7,
NECTIN4, PCDHAC1, LRRN4CL, GDPD3, EPGN, RNF227, S1PR2, CHD3, CLIC1, NUP160, TMCO4, TENT5B, SLC25A12, IER5, KHNYN, GPAT4, CIAO2A, TRAP1, WLS, MAGI3, GAN, NDEL1, KLHL4, CYFIP1, SNX18,
ELOVL4, HIRIP3, NTRK3, GPS1, ODF2L, FAHD2A, OGDH, HTT, ZNF383, CYP4Z1, WEE1, FZD3, GRIN2A, B2M, PROK2, TBC1D5, KIRREL3, CSPG5, UBOX5, TMCC3, DCAF10, KIAA0825, AZIN1, TULP1, PLK4,
ZNF793, NIPSNAP1, GOLT1B, FBXW8, TMED7, SLC23A2, EYA1, COPB1, CLMB, FKBP2, PRR19, PRSS48, ZNF547, CFAP90, RPL27, SH3YL1, B4GALT6, SLC16A12, TP53BP2, CCNT1, CNDP2, PEX5, JAG1, PCSK4, WARS2,
PPP1R42, SNRNP48, CFAP96, YTHDF2, EYA4, SLC25A15, L3MBTL2, RNPEP, AKAP7, MAP3K14, NAA10, SPRY2, GSDMB, PTPRJ, FAM135A, ANKRD24
